Gene list: Expression In Hippocampus Of 20 Wk N171-82Q HD Mice GSE44306
Species: Homo sapiens
Database: Enrichr library HDSigDB Human 2021
Study: GSE44306
Set type: gene signatures collected for Huntington's disease research
Resource: https://www.hdinhd.org/

Genes (267):
AATF, ACTA1, ADAMTS17, ADCY1, ADRA1D, AHCYL2, AK7, ALMS1, ALOX12B, ANGPT1, ANLN, ANO3, ANXA11, ARC, ARHGAP39, ARPC2, ATAD2B, ATP2B1, BAIAP2, BAMBI, BEX4, BOK, BRINP1, C1QL2, C1QL3,
CA4, CABP7, CACNA1G, CACNA1H, CAMK2A, CAMK2D, CAMK2N2, CAMKK1, CAMTA2, CAP2, CAPN2, CAPSL, CBX4, CDC40, CDH10, CDH18, CDH24, CEP78, CGN, CGREF1, CHGB, CIRBP, CKS2, CLCNKA, CLCNKB,
CLDN34, CNIH2, CNKSR2, CNTN6, CNTNAP5, CPNE9, CPXM2, CRACDL, CSPP1, CTXN1, CYP4X1, DDN, DDX5, DGAT2, DGKZ, DLGAP1, DMRT2, DRD5, DSP, DUSP7, ECE2, ECEL1, EIF2AK2, ELL2, EMB,
ENC1, EPN3, EPOP, ERVFRD-1, ETFBKMT, EVC2, EXTL1, EYA4, FAM117A, FAM131A, FAM163B, FOSL2, GAB2, GAB4, GABRA5, GABRD, GAL3ST3, GALNT1, GALNT13, GALNT17, GBE1, GDI1, GGACT, GIT1, GJD3,
GNAI2, GNG4, GPD1, GPR139, GRB10, GRID2, GRIN2A, GRM2, GTF2A1, GXYLT2, HMCN1, HOMER3, HSPA1A, HSPA1B, HTR1B, HTR4, HTRA4, IQGAP2, ITPKA, JPH1, JUN, KALRN, KCNG2, KCNH3, KCNJ9,
KCNK4, KCNQ3, KCTD4, KDM7A, KIN, KRT33A, LCT, LEFTY1, LEFTY2, LGALS8, LHFPL5, LIMD2, LIN28B, LIN7B, LINGO3, LRATD1, LRRC10B, LURAP1L, LY6K, LYNX1, LYNX1-SLURP2, LYST, LZTS3, MARCKS, MAST1,
MAST3, MDGA1, MEIS1, MID2, MIR181B1, MYBL1, MYO9A, NAGK, NAT14, NELL2, NEURL1B, NFYA, NKD2, NOL3, NPAS4, NPNT, NPTX1, NREP, NSMF, NTS, NTSR1, OLFM1, OLFM2, OLFML2B, ONECUT2,
OPTN, OR51S1, ORAI2, PABPN1, PCDH11X, PCDH11Y, PCDHB4, PDZD2, PENK, PGBD5, PGRMC1, PITPNM2, PLAAT1, PLK2, PLK5, PPP1R1A, PPP3CA, PRKCB, PRKCD, PRNP, PSRC1, PTGS2, RAB15, RASD1, RASD2,
RASGRP1, RASL10A, RASL11A, RBM25, RFC4, RFX3, RGS13, RIN1, RIOK1, RMDN2, ROR1, RSKR, RUFY3, RYR1, SCN7A, SCN9A, SCRN1, SDC1, SEMA3A, SEMA7A, SEPTIN5, SERPINB1, SFMBT2, SIGLEC15, SIPA1L2,
SKOR1, SLC30A3, SMAD3, SMOC2, SNAPIN, SNX4, SOWAHA, SP4, SPAG6, SSTR4, STAT6, STXBP6, SUV39H1, SV2C, SYNGAP1, SYT7, TAFA1, TANC1, TBC1D31, TCERG1, TCP11L1, THBS3, THEM7P, TMSB10, TNFRSF25,
TRAV38-1, TRAV38-2DV8, TRPC6, TTC28, TVP23A, USP48, USP6NL, UTF1, VWA3B, WDR41, WDR6, WFS1, WIPF3, WNT11, YWHAH, ZGRF1, ZMYND8
